Set: CPC015 A549 6H-daunorubicin hydrochloride-10.0
Species: Homo sapiens
Database: Enrichr library LINCS L1000 Chem Pert
Set type: genes differentially expressed after treatment with a drug or compound
Resource: https://clue.io/

Up-regulated or higher (61):
NRP1, CDC14A, KDM4A, ATP6V0A1, IL22RA1, PDE4DIP, HNRNPL, PHC1, PRDM5, CRTAP, IGSF3, NCAM1, PPFIBP2, COLGALT2, NRXN2, RSU1, EID1, XK, CCL4, ZNF329, JUN, TCF12, IFI44L, OLFML2B, KCNMA1,
CCT8L2, PRL, BNIP3, POLB, WFDC8, RRP1B, ANO3, PPIA, ATF5, DPT, LPCAT4, TAF1D, HNRNPA3, MAPRE3, UCP3, MPP3, B9D2, IFT81, PPP2R3C, TCFL5, ASAP2, APOC4, RADX, NR4A3, C2CD2L,
KCNK15, NAV2, PPP4C, IER3IP1, PRPF18, P2RY2, PTPN22, ADSL, PEA15, TGM3, HEATR1

Down-regulated or lower (99):
- ABCA5 (ATP binding cassette subfamily A member 5)
- ABCA6 (ATP binding cassette subfamily A member 6)
- ABCF1 (ATP binding cassette subfamily F member 1)
- ADH5 (alcohol dehydrogenase 5 (class III), chi polypeptide)
- ALDOB (aldolase, fructose-bisphosphate B)
- AMACR (alpha-methylacyl-CoA racemase)
- AMDHD2 (amidohydrolase domain containing 2)
- ANGPTL2 (angiopoietin like 2)
- ANKRD10 (ankyrin repeat domain 10)
- AOAH (acyloxyacyl hydrolase)
- AP3S2 (adaptor related protein complex 3 subunit sigma 2)
- ARHGAP25 (Rho GTPase activating protein 25)
- ARID5B (AT-rich interaction domain 5B)
- ASGR1 (asialoglycoprotein receptor 1)
- ATP8B4 (ATPase phospholipid transporting 8B4 (putative))
- AURKA (aurora kinase A)
- B3GALT1 (beta-1,3-galactosyltransferase 1)
- BHLHE40 (basic helix-loop-helix family member e40)
- BMS1 (BMS1 ribosome biogenesis factor)
- BSPRY (B-box and SPRY domain containing)
- C11orf71 (chromosome 11 open reading frame 71)
- C1orf54 (chromosome 1 open reading frame 54)
- C3orf52 (chromosome 3 open reading frame 52)
- CACNA1I (calcium voltage-gated channel subunit alpha1 I)
- CALM1 (calmodulin 1)
- CARMIL1 (capping protein regulator and myosin 1 linker 1)
- CASP3 (caspase 3)
- CCR9 (C-C motif chemokine receptor 9)
- CDHR1 (cadherin related family member 1)
- CENPC (centromere protein C)
- CEP135 (centrosomal protein 135)
- CGGBP1 (CGG triplet repeat binding protein 1)
- CLEC16A (C-type lectin domain containing 16A)
- CLINT1 (clathrin interactor 1)
- COL9A2 (collagen type IX alpha 2 chain)
- COPZ2 (coat protein complex I subunit zeta 2)
- CORO1A (coronin 1A)
- CRB1 (crumbs cell polarity complex component 1)
- CTRL (chymotrypsin like)
- CUL4B (cullin 4B)
- CYFIP2 (cytoplasmic FMR1 interacting protein 2)
- DAP (death associated protein)
- DAXX (death domain associated protein)
- EDNRB (endothelin receptor type B)
- EIF1AX (eukaryotic translation initiation factor 1A X-linked)
- ELAC1 (elaC ribonuclease Z 1)
- EML3 (EMAP like 3)
- ERAP1 (endoplasmic reticulum aminopeptidase 1)
- ERLIN1 (ER lipid raft associated 1)
- FBXO11 (F-box protein 11)
- FDFT1 (farnesyl-diphosphate farnesyltransferase 1)
- FKBP4 (FKBP prolyl isomerase 4)
- FNBP1 (formin binding protein 1)
- FOXA2 (forkhead box A2)
- FOXC2 (forkhead box C2)
- GLS (glutaminase)
- GRB7 (growth factor receptor bound protein 7)
- GTF2E2 (general transcription factor IIE subunit 2)
- GUCA1A (guanylate cyclase activator 1A)
- HAND2 (heart and neural crest derivatives expressed 2)
- HCN2 (hyperpolarization activated cyclic nucleotide gated potassium and sodium channel 2)
- HFE (homeostatic iron regulator)
- HLA-C (major histocompatibility complex, class I, C)
- HSPH1 (heat shock protein family H (Hsp110) member 1)
- IGHM (immunoglobulin heavy constant mu)
- JPT2 (Jupiter microtubule associated homolog 2)
- KAT6A (lysine acetyltransferase 6A)
- KHDC4 (KH domain containing 4, pre-mRNA splicing factor)
- KLF9 (KLF transcription factor 9)
- KLHL21 (kelch like family member 21)
- LINC00597 (long independently transcribed non-coding RNA 597)
- LIPA (lipase A, lysosomal acid type)
- MELK (maternal embryonic leucine zipper kinase)
- MYRF (myelin regulatory factor)
- NOSIP (nitric oxide synthase interacting protein)
- PAXBP1 (PAX3 and PAX7 binding protein 1)
- PHGDH (phosphoglycerate dehydrogenase)
- PLSCR3 (phospholipid scramblase 3)
- PPAT (phosphoribosyl pyrophosphate amidotransferase)
- PRCP (prolylcarboxypeptidase)
- PRR5 (proline rich 5)
- PSMD2 (proteasome 26S subunit ubiquitin receptor, non-ATPase 2)
- PTK2B (protein tyrosine kinase 2 beta)
- RAC2 (Rac family small GTPase 2)
- SERPINA6 (serpin family A member 6)
- SFN (stratifin)
- SH3BP5 (SH3 domain binding protein 5)
- SKIC2 (SKI2 subunit of superkiller complex)
- SLC19A4P (solute carrier family 19 member 4, pseudogene)
- SMNDC1 (survival motor neuron domain containing 1)
- SNHG20 (small nucleolar RNA host gene 20)
- STAT3 (signal transducer and activator of transcription 3)
- STAT5B (signal transducer and activator of transcription 5B)
- TASOR2 (transcription activation suppressor family member 2)
- TMCO1 (transmembrane and coiled-coil domains 1)
- TOMM70 (translocase of outer mitochondrial membrane 70)
- TUBB6 (tubulin beta 6 class V)
- USP14 (ubiquitin specific peptidase 14)
- ZNF586 (zinc finger protein 586)
